Meiosis Amphiregulin Lh Hdac3Cko GSE139663 1
Mus musculus, Enrichr library RNAseq Automatic GEO Signatures Mouse

Study: GSE139663
Set type: genes differentially expressed between conditions of a GEO RNA-seq study

Up-regulated or higher (249):
Mapk6, Chst11, Ncoa4, Foxk2, Gpr179, H2az1, Sqle, Arf6, Clu, Spock2, Gas7, Btg1, Elovl2, Lrp8, Jam3, Usp1, Camkk2, Nfe2l2, Syncrip, Nasp, Hyou1, Odc1, Npr3, Cd84, Gdf10,
Uhrf1, Tnpo1, Pde10a, Set, Tubb5, Hnrnpa3, Prrt4, Mcm5, H2ax, Zfp367, Ldha, Rrm1, Sipa1l3, Tmpo, Ndc1, Wapl, Rassf2, Rpl15-ps3, Mtmr4, Gabrb3, Mvk, Acot7, Pappa, Myo1b, Rpl15,
Coasy, Atad2, Sdf2l1, Bok, Pkd1l2, Inhba, Scd2, Pla2g4a, Nadk, Scap, Fam20c, Cdk6, Top2a, Inhbb, Hsp90b1, Sema5b, Drd4, Ptma, Ptp4a1, Adipor2, Htra1, Cyp19a1, Gpd1, Boc, Ranbp1,
Greb1, Alas1, Mid1-ps1, Ccng2, Fignl1, Fam222a, Man2a1, Golph3, Hmgb2, Insig1, Sik1, Cebpa, Ccnd2, Egln3, Hsp90aa1, Dynlt1b, Psmb5, Ran, Mif, Pbk, Tfrc, Hmgcr, Cacna1a, Prkar2b, Dnmt1,
Trim8, Ybx1, Gapdh, Pdlim4, Cdc42bpb, Bmper, Kctd14, Khsrp, Etnk2, Pank3, Acaca, Cdc6, Eif4a-ps4, Stra6, Abtb2, Neb, Pdia3, Hspa8, Arrdc3, Cbfa2t3, Papss2, St3gal5, Fscn1, Cntn2, Fdps,
Scara5, Far1, E2f1, Creld2, Gata4, Hells, Foxp4, Slc38a1, Celsr1, 1700066M21Rik, Hs3st3b1, Gcsh, Hmgb1, Tox2, Erdr1x, Fmod, Fkbp4, Srebf1, Sema7a, Foxl3, Hspa5, Rasd1, Atp2a2, Ldlr, Socs7,
Smc2, Pgbd5, Topbp1, Fbxo34, Ccni, Mfsd2a, Synpo, Gdnf, Tra2b, Osgin2, Capn5, Idi1, Esr1, Dip2a, Ube2c, Vcp, Hspa1b, Pcna, Xpo1, Isyna1, Lrrc59, Cyb5a, Ide, Adgra3, Nap1l5,
Ddit4, Clspn, Mcm4, Slc26a7, Manf, St6gal1, Tubb4b, Epha4, Enc1, Tmem198, Mcm7, Fgfbp3, Pdia4, Rasgef1b, Morf4l2, F2r, Msi2, Ccnl1, Tmem184a, Dynlt1c, Rab11fip1, Zmiz1, Scd1, Mcm6, Kitl,
Mlec, Heyl, Calr, Ptpre, Gm5641, Tuba1b, Peg10, Nr4a1, Dynlt1f, Kif26b, Fasn, Pdia6, Mid1, Slc7a1, Tmem14c, Fzd5, Ppp1r9a, Obsl1, Myo7a, Syt7, Gm15280, Adora1, Ephx2, Ralb, Nr5a2,
Kpna2, Ralgapa2, Naa50, Arhgap11a, Tfdp1, Nppc, Mcm2, Trak2, Cyp51, Plk4, Kpnb1, Ltbp2, Gm14226, Ezr, Vwa5b1, Itga2, AC149090.1, Chaf1a, Mybpc3, Btaf1, Mcm3, Bhlhe40, Zeb2, Hsph1

Down-regulated or lower (250):
Angptl4, Mxra8, Hsd17b11, Insyn2b, Ephx1, Ccbe1, Coq8a, Gtf2e2, Glul, Slc38a3, Aoc3, Aldh1b1, Serpinb1a, Fhdc1, Calcoco1, Tdrd5, Cacna1h, F11r, Nr5a1, Hbegf, Ntng1, Arhgap42, Bcat1, Ptprd, Greb1l,
Me3, Irag1, Ext1, Ednrb, Ntn4, Irs1, Aplp2, Foxp2, Slc16a2, Timp2, Ahr, Vegfd, Nectin1, Lrp11, Satb1, Etl4, Gas6, Gm10600, Ogt, Dhrs3, Igsf3, Cdh5, Setd7, Qsox1, Rassf4,
Ecm1, Fhl1, Olfml2a, Clec14a, Hsd11b2, Shisa6, Crim1, Dmpk, Itm2a, Cd36, Frem1, Slc28a2b, Myh11, Col11a1, Kcnt2, H2-T23, Actg1, Enpep, Tcf7l2, C130074G19Rik, Mug1, Gdpd2, Gm13302, Jup, Slc18a2,
MARC2, Ddah1, Gpx3, Mug2, Arnt2, Gstp1, Tnc, Fbn1, Peli2, Kcnq5, Bmp2, Kank3, Tgfb1i1, Btbd3, Cxcl12, Cxcl14, Col6a4, Pdk4, Slc25a35, Mxd4, Smoc2, Tgfbr3, Gm2163, Adamdec1, Tsc22d3,
Nid2, Sema5a, Gm8116, Frzb, Pcp4l1, Nrep, Mug3-ps, Rgs5, Stim1, Hmgcs2, Cfh, Rhobtb1, Ogn, Itm2b, Mfge8, Limch1, Ano6, Adamts5, Rarres2, Arhgef28, Ndrg2, Hdac5, Akr1c14, Cxxc4, Ghr,
Gm13301, Pgr15l, Smarca2, Col12a1, Pdgfrb, Grb14, Prkab2, Dpysl3, Kcnip3, Mro, Nek6, Hpgd, Ccn2, Srbd1, Mylk, Actb, Cnot6, Ctsf, Gabarapl1, Heph, Tanc2, Pik3r1, Psen2, Galnt15, Kcnk2,
Dapk1, Slc47a2, Bmpr1b, Sh3pxd2a, Ezh1, Sh3bgrl, Slc25a24, GM9747, Efna5, Omd, Rnf144b, Itih5, Selenop, Comp, Vcp-rs, Snrk, Tie1, Tmem86a, Ptges, Lamb1, Vldlr, Fam171b, Mast4, Lzts2, Arhgef25,
Myl9, Fos, Clec1a, Nr1d1, Rpl15-ps6, Abcd2, Mboat2, Plxdc2, Myc, Entpd1, Gpr155, AC152063.15, Lrrn2, Tmt1a, Txnip, Grn, Lipg, Vmn1r-ps128, Fbn2, Pid1, Elmo1, Sparcl1, Lratd2, Fam117b, Tnfsf11,
Tcp11l2, Grem1, Pik3ip1, Ypel2, Abcb1b, Fn1, Foxp1, Ctdsp2, Trp53inp1, Lum, Mark1, Ppp1r14a, Ppp1r12b, Atosa, Aebp1, Il17ra, Ccdc3, Prkag2, Akr1cl, Cyfip2, R3hdm2, Rapgef4, Adamts19, Nipal1, Nnt,
Kidins220, Slc7a8, Hoxd10, Tmprss13, Rpl15-ps2, Fam234b, Mpped2, Arxes2, Ivns1abp, Nnat, Rsrp1, Rarg, Gab2, Zbtb8b, Col9a2, Apoa4, Cadps, Ncoa4-ps, Thbs4, Hhip, Prss23, Gm8550, Mef2c, Fosl2, Mertk
